GSE92589 0 V 1 SIROLIMUS MOUSE
Mus musculus, Enrichr library RummaGEO DrugPerturbations 2025

Study: GSE92589
Set type: genes differentially expressed after treatment with a drug or compound
Resource: https://rummageo.com/

Up-regulated or higher (1085):
4833439L19Rik, Abcd1, Abhd4, Abracl, Abtb1, Acad10, Acbd6, Accs, Ache, Acp7, Acrbp, Actg1, Actn4, Actr6, Acvr1b, Acvr2b, Adamts10, Adamts6, Adck2, Adipor1, Adprh, Adprs, Adrb3, Aftph, Agrp,
Ahnak2, Aimp1, Ajuba, Ak5, Akap12, Akap7, Akt3, Aldh1a3, Aldh6a1, Ambra1, Amn1, Amotl2, Ampd1, Angpt1, Ankrd23, Ankrd50, Ankzf1, Ano1, Anxa5, Ap4b1, Ap4e1, Apbb3, Aptx, Arel1, Arhgef25,
Arhgef28, Arhgef40, Arid3a, Arid3b, Arid5b, Arl1, Arl5a, Armcx5, Arpc5, Arrdc3, Asah2, Asb3, Asb7, Ascc1, Asdurf, Asgr2, Atg13, Atg14, Atl3, Atp13a3, Atp2a1, Atp2c1, Atrn, Atxn10, Atxn7l3b,
Auh, Aup1, Aurkaip1, B3galt4, B4galt2, Bacc1, Bach2, Bbs10, Bcas3, Bckdha, Bckdk, Bcl2, Bcl2l11, Bcl9, Bdnf, Bet1l, Bgn, Bhlhe41, Bicdl1, Bicral, Birc2, Bloc1s1, Bmerb1, Bmpr2, Borcs8,
Bpnt2, Bsdc1, Btbd2, Btf3, C1galt1c1, Ca2, Cacfd1, Cacnb3, Calcoco1, Cald1, Cast, Cbx7, Ccdc102a, Ccdc17, Ccdc191, Ccdc28a, Ccdc71l, Ccdc97, Ccdc9b, Ccn1, Ccn2, Ccn4, Ccndbp1, Ccng2, Ccni,
Ccnj, Ccpg1, Cct2, Cct4, Cd2bp2, Cdk19, Cdk5rap3, Cdkl3, Cdkn2aip, Cdkn2b, Cep104, Cep97, Cfap126, Cfap97, Cflar, Champ1, Chchd5, Chd5, Chd6, Chic2, Chmp1b, Chmp2a, Chmp5, Chp1, Chrna4,
Chst14, Chst15, Chst2, Cimap1c, Cirbp, Cirsr, Cish, Clip3, Clk1, Cln6, Cmtm6, Cnn2, Cnn3, Cnnm4, Cnot7, Cnppd1, Cnpy2, Cntfr, Coa8, Coasy, Col27a1, Col8a2, Coq8a, Coro6, Cox7a2l,
Cpeb2, Cplx2, Cpn2, Cracr2b, Cradd, Crbn, Crebl2, Crebrf, Crispld2, Crocc2, Cryz, Csad, Csdc2, Csnk1e, Csnk1g2, Csrp1, Ctdp1, Ctnna1, Ctnnd1, Ctsf, Ctso, Cttnbp2nl, Ctxn1, Cx3cl1, Cxcl16,
Cxxc4, Cxxc5, Cyb561a3, Cyb561d1, Czib, D2hgdh, Dapk3, Dcaf1, Dcaf12, Dcaf8, Ddx39b, Ddx6, Dedd2, DEFB124, Dennd4b, Derl3, Dgcr8, Dgkd, Dguok, Dhx34, Dhx35, Dhx40, Dhx57, Dlg4, Dmac2,
Dmd, Dnaaf9, Dnajb9, Dnajc10, Dnajc30, Dnase1l1, Dpy19l4, Dpysl3, Dqx1, Dstn, Dusp10, Dusp5, Dync2i2, Dynlt3, Dyrk1b, Dyrk2, E4f1, Ebf4, Edn1, Eef1a1, Eef1b2, Eef1g, Eef2, Efcab3, Efcab8,
Efhc1, Efna4, Efnb1, Egr2, Eif2a, Eif2b2, Eif3e, Eif3f, Eif3g, Eif3h, Eif3k, Eif3l, Eif3m, Eif4b, Eif4e3, Elac1, Elk4, Emd, Endov, Eogt, Epb41l2, Epb41l4a, Epcip, Erap1, Erc2,
Ercc1, Ern1, Etfbkmt, Etv3, Etv5, Eva1b, Exosc5, Ext1, Extl3, F8, Faap100, Faap20, Fam117b, Fam120b, Fam13b, Fam149b, Fam32a, Fam43a, Fam76a, Fam8a1, Fan1, Farp1, Fau, Fbf1, Fbh1,
Fblim1, Fbxl14, Fbxl20, Fbxl3, Fbxo3, Fbxo31, Fbxo32, Fbxo38, Fbxo8, Fbxw2, Fbxw4, Fcgrt, Fem1c, Fgf18, Fgf2, Fgfr1, Fhl1, Fibcd1, Filip1, Filip1l, Fkbp1a, Flna, Fmo5, Fndc8, Fos,
Foxk1, Foxo1, Foxp1, Foxs1, Fpgt, Frat1, Frat2, Fundc1, Furin, Fuz, Fxr1, Fzd7, Fzd8, G3bp2, Gabarap, Gabbr1, Galnt2, Galnt7, Garre1, Gatd1, Rgs16, Gdi1, Gemin8, Ggta1, Gid4,
Gigyf1, Ginm1, Gjb2, Gjb6, Glt8d1, Gnpda2, Golga3, Golga5, Golim4, Gpbp1l1, Gpr162, Gpr176, Gpx1, Gramd1a, Gramd4, Grk4, Gtpbp1, Gypc, H3-3B, Harbi1, Hbp1, Hck, Heca, Herpud2, Hip1r,
Hivep1, Hlcs, Hmga2, Hsd3b7, Hsp90ab1, Hspa13, Htra2, Hunk, Hycc2, Iah1, Iars2, Ica1l, Ids, Ier2, Ier5, Ifitm10, Ift25, Ift46, Ift52, Igbp1, Igf2bp1, Igip, Iglon5, Il11, Ilk,
Inca1, Ing1, Ing4, Inhba, Ino80b, Inpp1, Inpp5a, Inpp5e, Inpp5k, Insyn2b, Ipo7, Iqce, Iqgap1, Irf2, Irf2bpl, Irs1, Irs2, Itga9, Itgav, Itgb1, Itgb3, Itgb5, Jag1, Jmy, Jrkl,
Junb, Jup, Kansl3, Kat8, Katnbl1, Katnip, Elk3, Kctd2, Kctd21, Kdelr1, Kdm3b, Kdm5a, Kdm5b, Kdm7a, Kdsr, Khnyn, Kif3c, Kifap3, Kifc2, Kiz, Klc2, Klc4, Klf11, Klf5, Klf6,
Klf7, Klhdc8a, Klhl21, Klhl24, Klhl38, Klhl9, Krt8, Kxd1, Las1l, Lats2, Lemd3, Leng9, Leprotl1, Letm2, Lhfpl1, Lhx9, Lif, Lims2, Lin7c, Lmbr1l, Lmod1, Lnpep, Lpp, Lratd2, Lrch2,
Lrfn3, Lrp11, Lrp12, Lrrc61, Lrrc8c, Lrrk1, Lrrn2, Lrrtm2, Ltbp3, Lztr1, Maco1, Maf1, Maff, Mafg, Mageh1, Man1a2, Man2c1, Map1lc3a, Map2k4, Map3k14, Map4k3, Marf1, Mars1, Marveld1, Mbtps1,
Mcam, Mcrip1, Meis3, Mettl15, Mettl23, Mettl25b, Mettl27, Mex3a, Mex3c, Mgat3, Mical1, Micall1, Micu2, Midn, Mindy1, Mkrn2, Mks1, Mllt6, Mmp9, Mn1, Mnt, Mob2, Morn1, Mprip, Mpst,
Mroh7, Mrpl24, Mrpl52, Mrrf, Mrtfa, Msi1, Msn, Msrb3, Mta1, Mtap, Mtcl3, Mterf4, Mtmr14, Mturn, Mtus1, Mustn1, Mycl, Mycn, Myh9, Myl6, Naa60, Naca, Nap1l1, Nbeal2, Nbr1,
Ncam1, Ndor1, Ndufa6, Ndufb5, Ndufs2, Nedd4, Nedd9, Nek8, Nexn, Nfatc4, Nfkb2, Nfkbia, Nherf2, Nicn1, Nipal3, Nipal4, Nol8, Nop53, Noxo1, Npas4, Npc2, Npdc1, Npm1, Npr2, Nptn,
Nr1d2, Nras, Nsa2, Nsmf, Ntn4, Nub1, Numa1, Nyap1, Odc1, Oga, Ogt, Olfm2, Oplah, Or51g1, Oser1, Osmr, Otud5, Otud7b, Oxa1l, P4ha3, Pabpc1, Pabpc4, Pacs1, Paip2, Pan3,
Pappa, Parp6, Parva, Pbx2, Pcbp2, Pcdh18, Pced1a, Pced1b, Pcgf3, Pcmtd2, Pde4d, Pdgfc, Pdha1, Pdk2, Pdzrn3, Per3, Perm1, Pex11g, Pfdn5, Pgghg, Pheta1, Phf1, Phf7, Phldb2, Phtf1,
Pick1, Pierce2, Pigg, Pigp, Pigv, Pik3c2b, Pik3c3, Pik3ca, Pim1, Pim3, Pink1, Pitpnm1, Piwil1, Pja2, Plcg1, Plcl1, Plekha3, Plekha5, Plekhm3, Plekhn1, Plp2, Pls3, Plscr3, Pmaip1, Pmepa1,
Pnpla2, Pnrc1, Pofut2, Poglut1, Pold4, Polr1c, Polr1d, Pomgnt2, Porcn, Pou2f1, Pou6f1, Ppdpf, Ppp2cb, Ppp2r5e, Ppt1, Prdm1, Prickle3, Prkab2, Prkacb, Prkag2, Prkg2, Prox2, Prpf39, Pskh1, Psmd8,
Psmf1, Tep1, Ptp4a3, Ptpn12, Ptpn9, Pttg1ip, Pum1, Pura, Qars1, Qsox2, R3hcc1, R3hdm2, R3hdm4, Rab11fip2, Rab12, Rab14, Rab2b, Rab5a, Rab8b, Rabac1, Rack1, Rad51d, Rad52, Rai14, Ramac,
Rarres2, Rasa1, Rasa2, Rasgrp1, Rb1, Rb1cc1, Rbak, Rbfa, Rbm12, Rbms1, Rbms2, Rc3h1, Rc3h2, Rdh14, Relb, Ret, Rfesd, Rflnb, Rheb, Rhebl1, Rhoa, Rhobtb1, Rhoc, Rhoj, Ric8a,
Rictor, Rnase12, Rnd3, Rnf103, Rnf114, Rnf123, Zfp36, Rnf149, Rnf167, Rnf19a, Rnf220, Rnf31, Rnf38, Rnf44, Rock2, Rora, Rp1l1, Rpl10, Rpl10a, Rpl11, Rpl12, Rpl13, Rpl13a, Rpl14, Rpl15,
Rpl17, Rpl18, Rpl18a, Rpl19, Rpl21, Rpl22, Rpl23, Rpl23a, Rpl24, Rpl26, Rpl27, Rpl27a, Rpl28, Rpl29, Rpl3, Rpl30, Rpl31, Rpl32, Rpl35a, Rpl36, Rpl36a, Rpl37a, Rpl38, Rpl39, Rpl4,
Rpl41, Rpl6, Rpl7, Rpl7a, Rpl8, Rpl9, Rplp1, Rps10, Rps11, Rps14, Rps15, Rps16, Rps17, Rps18, Rps19, Rps20, Rps23, Rps24, Rps25, Rps26, Rps27a, Rps28, Rps29, Rps3, Rps4x,
Rps5, Rps6, Rps6ka5, Rps7, Rps8, Rps9, Rpsa, Rras, Rsrp1, Rsu1, Rtcb, Rtkn, Rtraf, Runx1, Rusc1, Rxrb, S100pbp, Sack1h, Samd5, Sbds, Sbk1, Sbno2, Scaper, Scel, Selenov,
Sema4c, Sema7a, SERF1B, Serinc1, Serinc3, Sfxn3, Sgca, Sgms2, Sh2b3, Sh3glb1, Sh3kbp1, Shank1, Shprh, Sik1, Sinhcaf, Siral2, Sirt2, Six5, Skil, Slc16a11, Slc22a15, Slc22a5, Slc25a30, Slc2a13, Slc2a8,
Slc35a3, Slc35e3, Slc41a1, Slc49a4, Slc4a7, Slc50a1, Slc52a2, Slc66a2, Slc6a9, Smad3, Smad7, Smc5, Smim14, Smim15, Smim19, Smim24, Smim43, Smim8, Smurf2, Snapin, Sned1, Snrk, Snrpg, Snx18, Snx21,
Snx29, Snx30, Socs2, Sorbs1, Sos2, Sox4, Sp4, Spart, Spop, Sppl3, Spry1, Spry2, Spsb1, St6galnac6, St7l, Stard3nl, Stat6, Stmn2, Stmp1, Ston1, Stx5a, Stx6, Stxbp3, Sun2, Supt4a,
Syde2, Syf2, Syn1, Synj2, Synpo, Sypl1, Sytl5, Tafazzin, Tagln, Tbc1d15, Tbc1d21, Tbc1d22a, Tbca, Tceanc, Tcp11l2, Tcta, Tdrkh, Tesk1, Tfb2m, Tfdp2, Tgfb1, Tgfb1i1, Tgfb3, Tgfbr1, Tgif1,
Thap12, Thap3, Thbs1, Thnsl1, Thsd1, Thtpa, Tigd5, Tjp1, Tkfc, Tm4sf1, Tmcc3, Tmco6, Tmed10, Tmed7, Tmeff1, Tmem123, Tmem134, Tmem167b, Tmem170, Tmem185b, Tmem200a, Tmem204, Tmem219, Tmem229b, Tmem234,
Tmem276, Tmem44, Tmem47, Tmem50a, Tmem59, Tmem87b, Tmem8b, Tmub1, Tnfaip3, Tnfrsf14, Tnfsf4, Tnip1, Tnnc1, Tox3, Tpcn1, Tpm1, Tpm4, Tpra1, Tprg1l, Trappc12, Trib1, Trim17, Trim23, Trim26, Trim68,
Triqk, Trmt112, Trmu, Trp53i11, Trpt1, Tslp, Tspan2, Tspan4, Tspyl1, Ttc12, Ttc19, Ttc33, Ttc38, Twnk, Txnip, Uba6, Uba7, Ubald1, Ubald2, Ube2b, Ube2d1, Ube2ql1, Ube2r2, Ube2v1, Ubl3,
Ubl7, Ubxn1, Ubxn6, Ulk2, Unkl, Upf3a, Uqcc3, Uqcrh, Use1, Usf2, Usp42, Usp54, Vamp1, Vmac, Vmp1, Vps37c, Vsig10l, Wdr19, Wdr45, Wdr48, Wdtc1, Wipi1, Wnt11, Wnt9a, Wwc2,
Wwtr1, Yipf2, Yipf3, Yipf4, Ypel1, Ypel3, Ypel4, Zbtb10, Zbtb3, Zbtb39, Zbtb44, Zbtb8b, Zc3h10, Zc3h12a, Zc3h13, Zc3h4, Zc3h6, Zdhhc1, Zdhhc17, Zdhhc4, Zeb1, Zer1, Zfc3h1, Zfhx3, Zfp14,
Zfp212, Zfp219, Zfp281, Zfp316, Zfp329, Zfp451, Zfp512, Zfp524, Zfp526, Zfp579, Zfp637, Zfp647, Zfp661, Zfp740, Zfp865, Zfr2, Zfta, Zkscan14, Zkscan17, Zkscan5, Zkscan7, Zkscan8, Zmat1, ZNF174, ZNF205,
ZNF3, ZNF35, ZNF358, ZNF444, ZNF688, ZNF853, Znfx1, Zscan2, Zswim4, Zswim6

Down-regulated or lower (1239):
Srxn1, Ccna2, Dusp18, Acox1, Psmd7, Dnajc13, Rbm28, Pgam1, Srsf7, Mroh2a, Ube2s, Mip, Daxx, Exosc3, Yju2, Pole, Mtmr2, Ccnc, Kbtbd11, Cgrrf1, Upf3b, Gmfb, Memo1, Acvr2a, Mrps6,
Gla, Kank1, Psmg1, Enkd1, Coxfa4l2, Fstl5, Tsc1, Zfp106, Srpx2, Alas1, Calr, Etfdh, Telo2, Leng1, Cenpw, Senp2, Erh, Xrcc6, Trp53bp1, Entpd5, Helq, Itpa, Mrgprf, Ppp1r8, Rcc1,
Cpsf7, Tmem161b, Eif2b4, Hdhd3, Gtf2f1, Fam81a, Fgf15, Cd302, Serpinh1, Ide, Rragc, St8sia2, Man2b1, Lbhd1, Nek2, Npc1, Adamts14, Apln, Eef1akmt1, Rassf2, 6430548M08Rik, Slc7a13, Sgo1, Ykt6, Mcm2,
Kdm4c, Gng8, Psme4, Dlgap3, Tspan14, Dele1, Jpt2, Abat, Calhm6, Cyb561d2, Necab3, Pdap1, IFI27L2, Ndufaf5, Taf15, Psmc3, Pgap6, Dpf2, Mgarp, Fbxo48, Ssx2ip, Cox10, Hmgn5, Abcc4, Arhgap20,
Prpf40a, Arhgef2, Fkbp2, Hps5, Slc35b4, Dpt, Pdk1, Sec11c, Oxr1, Pak4, Gbe1, Qprt, Rspo3, Emc1, Lrp8, Ero1a, Thyn1, Add3, Pwwp3b, Tra2a, Rangap1, Ttyh3, Lman2, Ddx27, Cul2,
Ddx39a, Snrpd3, Tspan15, Cdh26, Dna2, Huwe1, Atp5po, Ccdc93, Fanca, Stip1, U2af1l4, Spef1, Clec14a, Tdg, Atp5mc1, Foxm1, Spcs2, Cask, Fbxo25, Tnpo3, Ap2m1, Ptgs1, Abhd17b, Ccne2, Fkbp4,
Eme1, Ascl4, Pikfyve, Bcl2l13, Ankle1, Wdhd1, Scpep1, Creg1, Tpp2, Pclaf, Cab39l, Poc1a, Donson, Tspan10, Map7d3, Ccnd2, Ostn, Uap1l1, Usp5, Rbx1, Mia3, Tmem106a, Utp18, Gcat, Aldoc,
Prpf19, Fuca2, Spdl1, Pycr3, Ppil1, Mre11a, Kbtbd8, Pyurf, Fam72a, Otulinl, Snrpb, Asf1b, Stt3a, Timm9, Dapp1, Hpgd, Cks2, Tbc1d31, Slc35g1, Hmox1, Gnl3, Gna14, Pou6f1, Pradc1, Nrk,
Mrps22, Skp2, Naa40, Ube2q1, Nsun4, Sart3, Rab29, Tmx2, Psmb2, Gck, Rabif, Ngdn, Kpna6, Trmt6, B4galt3, Oxct1, Maged2, Heatr3, Fdxr, Matcap1, Wdr43, Chfr, Myo5a, Tram2, Hspa4,
Mif, Cln5, Tmem87a, Mrpl18, Wapl, Icosl, Stil, Vps26a, Plekhh3, Galk2, Matn3, Ruvbl2, Ube2n, Nup160, Srrt, Ptn, Plagl1, Ggt5, Leo1, Ccn3, Tyms, Rnf121, Espl1, Gpx2, Slc11a2,
Nudt16l1, Adamts4, Tipin, Aak1, Ube2l3, Wdr76, Ptchd1, Atp6v1a, Tsr2, Ndufa12, ZNF221, Exosc7, Mvk, Mms22l, Nup85, Snx10, Casp3, Cep76, Manf, Pon3, Rrbp1, Cdca7l, Nxt1, Pqbp1, Ttc1,
Zgrf1, Pola2, Atf6b, Evc2, Tedc1, Fads2, Psmc5, Birc5, Exoc5, Fasn, Batf3, Rmc1, Traip, Mrpl3, Rab32, Uso1, Cdt1, Fig4, Ephx1, Otulin, Ankrd13a, Enpp2, Snrnp40, Lrp2bp, Acsl1,
Mrps28, Ccdc146, Tmem181a, Dhx15, Naa15, Mrpl46, Igfbp6, Sipa1, Mns1, Ddr2, Ube2k, Nudc, Ints9, Ahsa1, Nipa2, Lamtor1, Agfg2, Mfsd11, Dnajc2, Dnajb11, Nup50, Elf5, Atp1b3, Cdc45, Pik3r3,
Hfe, Dolpp1, Hrob, Alg8, Pno1, L3mbtl2, Abcb6, Naa50, Tmem97, Diaph3, Rab40b, Ccdc43, Matn2, Galm, Psph, Dhodh, Eif2b1, Mtx1, Ahcyl1, Psmd12, Nr1h4, Vps35, Ranbp1, Higd1a, Fgf14,
Mrps14, Dbf4, Lsm6, Dnmt3l, Gak, Opa3, Slc25a1, Nqo1, Mybl2, Tnfaip1, Vps33a, Tfg, Pdxp, Stx4a, Armc1, Dact3, Zc3h18, Mtch2, Exog, Sdhb, Dhrs3, Slc25a33, Sdf2l1, G0s2, Cdc27,
Kmt5a, Timeless, Tpbgl, Acap3, Dscaml1, Itprid2, Pold2, Aurka, Lamtor3, Phgdh, Mboat1, Ift20, Pdxk, Bud23, Fabp3, Cubn, Adi1, Lig1, Dcps, Hnrnpm, Atf3, Slc46a3, Ppp1ca, Gdf7, Ssr2,
Ppp2r1b, Tspan1, Isyna1, Nup188, Mtm1, Xpot, Ints8, Arhgdib, Dmac2l, Tedc2, Ghitm, Stat1, Dis3, Snx2, YAE1, Dnajc15, Osbpl1a, Cox16, Ssr1, Tmem109, Ufm1, Cnpy4, Aatf, Ndufs8, Ralb,
Znhit6, Mis12, Cdca7, Srfbp1, Cuta, Tmem126b, Mphosph8, Rfc3, Cinp, Chchd10, Crls1, Col18a1, Prim2, Ppp5c, Ccnd1, Mcm10, Tssc4, Psmd14, Cse1l, Nudt5, Ewsr1, Rpa1, Cep43, Bcat2, Meioc,
Aifm1, Ccz1, Dcun1d2, Abcg5, Pdhx, Adh7, Uba2, Pfkfb3, Mark3, Dnajc1, pc, Rad54l, Mad1l1, Prss16, Ccnf, Mxd4, Shcbp1, Mrps25, Slx4, Aars1, Sltm, Foxred2, Ndufs1, Asb13, Trim35,
Tmem126a, Lama4, Lrrn3, Tmem192, Hsd17b10, Rad51c, Ncapg2, Acly, Myzap, Topbp1, Prelid3b, Hars1, Vav3, Npl, Fam24a, Exo1, Ttc4, Pcolce, Mrpl49, Fam53b, Incenp, Bud31, Hmgn3, Hnrnpll, Eif2ak2,
Pepd, Vps35l, Ehhadh, Hsd17b12, Psma4, Hsp90b1, Nup205, Arhgap33, Prr32, Ggact, Tob2, Cfap36, Ube3c, Selenoi, Ccdc22, Cdk7, Mydgf, Copg1, Lamc1, As3mt, Psmd1, Ralyl, Cacybp, Lrpprc, Cnot9,
Fancb, Ch25h, Hmbs, Sting1, Blvra, Snx8, Hexb, Tmem256, Pik3r1, Lmnb2, Sack1d, Ubap1, Tbl2, Pola1, Eif4e, Camkk1, Lrrc40, Itpk1, H2az1, Uaca, Cerk, C1qtnf6, Mrpl27, Tcirg1, Glrx2,
Scg2, Stc2, Sertad3, Tmem135, Dph2, Adam22, Strn3, Cstf2, Nup54, Dpf1, Wrap53, Pold1, Lap3, Acot13, Erlin1, Bora, Zswim1, Calu, Rpf2, Gnpda1, Gga2, Fus, Dcaf13, Rrp15, Slc2a1,
Kirrel1, Ccdc190, Dhx32, Nans, Abhd15, Slc39a6, Ucn, Bfsp2, Ippk, Rhot1, Nup107, Atg3, Mphosph10, Aph1b, Orc2, Rbm19, Riok2, Acat1, Rad54b, Emilin2, Dtnbp1, Spata6, Sesn2, Shq1, Galk1,
Jaml, Recql4, Slc1a2, Reps2, Os9, Bnip3, Bcat1, Tlr7, Psmb6, Erp44, P2rx2, Thbd, Med7, Dbt, Rab35, Npepps, Lrrc59, Gosr2, Gmnn, Mrpl50, Slx4ip, Ptgr1, Atp6ap1, Peds1, Ttf2,
Xrcc1, Vldlr, Actr10, Ak2, Myef2, Akr1b1, Orc6, Gle1, Wdr4, Wdr75, Mcm5, Slc31a1, Niban1, Gxylt1, Acsl4, Cactin, Ppih, Slc25a32, Plaa, Kdm8, Enpp3, Polr3k, Brca1, Ndufb8, Arpc5l,
Nars1, Gdpgp1, Ptgir, Neurl1a, Kif19a, Mtbp, Tmem144, Pgam5, Tmem51, Dgkz, Grn, Polr2b, Snx3, Rab3il1, Prpf3, Farsb, Dhrs7b, Pdia4, Pimreg, Eif2s1, Ptdss1, Cstf1, Eftud2, Fam47e, Lonp1,
Maoa, Derl1, Ggcx, Ttk, Btbd10, Aldh1l2, Ogg1, Aco1, Ermp1, Mfsd1, Dusp3, Mep1a, Vcpkmt, Cgas, Gtf2h1, Sap30, Swi5, Clspn, Kcnab2, Commd10, Slc1a4, Rabepk, Sigmar1, Suv39h2, Atp23,
Mgst1, Nfyc, Smyd3, Tm9sf1, Tob1, Sec14l1, Ppef1, Ptprr, Rex1bd, Me1, Polq, Mbnl3, Slc39a8, Dthd1, Cwh43, Rfpl4b, Selenos, Zbtb7b, Tbc1d20, Igf2r, Fancm, Cptp, Gfm1, Evi5l, Lgals3,
Hspa5, Cdc123, Rad51ap1, U2af1, Cops5, Tacc3, Pde5a, Cmc2, Gdap1l1, Fkbp14, Fads1, Nup98, Bdh2, Abca7, Chka, G3bp1, Itgb1bp1, Spryd4, Ccdc47, Gmds, Pi4k2b, Tfpt, Mcm6, Tfdp1, Alms1,
Cth, Pdia6, Ivd, Frrs1, Adck1, Dkc1, Spta1, Vcp, Dpy19l3, Elovl6, Hpf1, Rab1a, Fnip2, Mad2l1, Xylb, Mro, Immt, Slc8b1, Nup155, Arl8b, Atp6v0a4, Kcnk5, Mpdu1, Fads6, Cd63,
Srsf2, WASHC2C, KIAA0586, Rpp40, Ugp2, Nudt15, Spg21, Eprs1, Abca4, Serp1, Tubgcp4, Aldh16a1, Tk1, Kyat3, Rfx5, Rrm2, Setdb2, Troap, Erf, Cdca8, Shmt2, Lhpp, Zan, Hspd1, Tcf19,
Ndc1, Pfas, Sptlc2, Nup210, Riox1, Pcdhgc3, Mthfd2, Nop14, Bend6, Chaf1b, Rpp25, Pitrm1, Nampt, Pomt1, Rcor2, Haspin, Plek2, Rdh12, Rmi2, Fxn, Ltap1, Alg13, U2af2, Vps29, Vma22,
Uxs1, Lpcat3, Ipo9, Antxr2, Cdk20, Phka1, Mfn1, Kif21b, Mxd3, Nqo2, Fam171b, Xkr8, Phtf2, Aldh3b1, Mypn, Cfap299, Sap130, Taf6l, Kntc1, Gas2l3, Nup93, Acsl5, Slbp, Agpat5, Atp6ap2,
Tubb4b, Col1a1, Hhipl1, Tigd3, Pcdh11x, Hsp90aa1, Fmr1, Vac14, Clic6, Hvcn1, Gtf3c6, Stard7, Mapre2, Mlst8, Spag5, Reep1, Col6a3, Zyg11a, Nr2c2ap, Clcn5, Brip1, E2f7, Got1, Chordc1, Polh,
Slc25a44, Sh3bp1, Bco1, Ss18l2, Ddx11, Htatip2, Ssbp2, Tfrc, Slc7a4, Dzip1, Aass, Pcyt1b, Ascc2, Ppp4r1, Tspyl2, Kctd9, Scarb1, Nfkbib, Ccne1, Dus1l, Atg9a, Ferry3, Tcerg1, Snrnp25, Get3,
Tcof1, Insig1, Tmx1, Slc2a6, Psat1, Srpk1, Manba, Nacc1, Mbd3, Pafah2, Slc35f6, Lactb2, Rcan1, Bid, Coprs, Pkm, Cyb5b, Wdr62, Canx, Rnft2, Zbtb35, Gramd1b, Vps45, Mlec, Umps,
Washc5, Phf19, Scamp2, Cul5, Snca, Acy1, Tnfaip8l3, Metrnl, Eef2k, Col3a1, Pak1ip1, Exosc2, Atp6v1c1, Utp4, Lpl, Trnt1, Ncbp1, Ap1s3, Smarcb1, Nop58, E2f1, Gcdh, Magt1, Slc7a5, Mis18bp1,
Zfp512b, Ddx20, Cep192, Ccsap, Cnpy3, Cdk16, Ndufb2, Kcnj10, Mllt1, Arhgap18, Aven, Cdc25c, Ccnb1, Pfkl, Renbp, Ogdh, Khsrp, Rars1, Fzd5, Nmd3, Peg10, Max, Slc18b1, Mapk6, Cnot1,
Frmd8, Tmem18, Hexa, Trim47, Kpna2, Apmap, Il20rb, Cetn2, Cnbp, Ak6, Lpar2, Ints14, Rbsn, Kpnb1, Mtmr4, Ufsp2, Pou2f3, Cfap144, Vhl, Galnt5, Ercc6l, Lrrfip2, Cdk4, Reep5, Magi3,
Ung, Mesp1, Med4, Chac2, Slc5a3, Wasf1, Mrps7, Kcne4, Tars1, Rogdi, Igf2bp3, Rad9a, Ndufaf7, Rpe, Dera, Cfap20, Ldha, Cdc6, Tra2b, Hsf2, Gon7, Mlkl, Adcyap1r1, Fam162a, Psmd2,
Timm50, Nsdhl, Zhx3, Plaat1, Pccb, Slc1a7, Atp6v1h, Hnrnpd, Ulbp1, Dtl, Gale, Pcyt1a, Tigar, Piga, Armcx3, Mrpl39, Nck1, Hmgcl, Rnaseh2b, Drp2, Pnpt1, Cchcr1, Atp6v0b, Nmnat3, Mrpl42,
Tm9sf4, Rnf4, Lyset, Mcm4, Ints1, Usp14, Hells, Taok3, Glp2r, Uggt1, Mrpl4, Cd226, Qdpr, Parp1, Polr3g, Ddit4, Trim2, Zmym1, Timcc, Rimklb, Coq7, Chaf1a, Vegfd, Sfxn1, Orc1,
Drd1, Ppm1g, Yars1, Tars3, Hddc2, Septin8, Mpdz, Actl6a, Cycs, Map2, Whamm, Srsf1, Pag1, Rpl7l1, Haus6, Mpp2, Hdac6, Exoc1, Bltp3a, Mrpl41, Eif1ax, Ston2, Cdkl2, Ube2m, Fyttd1,
Laptm4b, Pkmyt1, Lsm12, Pcdh10, Aplf, Ppa1, D630045J12Rik, Yipf5, Haus5, Lpin2, Sgsm2, Sfxn5, Hsd17b7, Ltv1, Thoc3, Haus3, Tubg1, Trib3, Mtrex, Dpp7, Castor2, Dis3l, Nab1, Slc25a10, Ica1,
Dhcr7, Myo19, Dnajc3, Hspa9, Timm8a1, Lacc1, Washc1, Sesn3, Ing5, Ergic2, Elovl4, Anks6, E2f8, Hif1a, Selp, Rpn1, Ripk3, Wnk3, Stt3b, Epop, Metap1, Ticrr, Atp6v1d, Tmc2, Hspb8,
Tmem183a, Nop56, Fzr1, Tmem158, Syt2, Ndufaf6, Grpel2, Cyb5a, Xpnpep1, Mecr, Pigu, ZNF280B, Dscc1, Gars1, Cpa6, Atad2, Fen1, Clcn7, Ell2, Sae1, Psmc1, Cdk2, Mavs, Clvs2, Copz1,
Nfe2l1, Hnrnph2, Tpi1, Ddit3, Fmc1, Uhrf1, Ptch2, Cbr3, Mtmr1, Wdr6, Cenpn, Rgs3, Slc16a12, Taldo1, Tspyl4, Trip13, Rhobtb2, Cipc, Rpa2, Copb1, Mrps18c, Dnmt1, Cd93, Soat2, Gclc,
Rbm25, Hspa14, Chtf18, Atp6v1b2, Med8, Rab20, Zcrb1, Mcm3, Mlxipl, Elmo2, Nrn1, Srsf3, Zfp91, Atg4a, Slc25a46, Cdv3, Tm7sf2, Sema3g, Pask, Pdss1, Gba1, Pi4kb, Aldh9a1, Lyar, Cdk2ap1,
Mccc2, Uqcrb, Ibtk, Nup43, Mettl25, Uvrag, Nelfcd, Nceh1, Tex30, Impa1, Nt5dc2, Sord, Acss2, Ppat
